Lymph Node Follicular Helper GSE131089 1
Homo sapiens, Enrichr library RNAseq Automatic GEO Signatures Human

Study: GSE131089
Set type: genes differentially expressed between conditions of a GEO RNA-seq study

Up-regulated or higher (250):
ABL2, AC073052.1, ACIN1, ADAM28, ADARB1, AHR, ANKRD42, AP1S1, AP2A2, ARHGAP26, ARL13B, ATN1, ATP6V0A1, ATP6V0C, BAIAP2, BASP1, BATF, BAZ1B, BEND2, BORCS8, C12orf57, CATSPER2, CBLB, CBX1, CCDC134,
CCDC141, CCND1, CDC5L, CDK14, CFAP184, CFAP53, CHAC1, CHD4, CHN1, CHRNA5, CLEC7A, CLNK, CMTM4, CNKSR3, CNOT3, CPNE2, CPSF7, CRIM1, CTD-2370N5.3, CWC25, CXXC5, DBP, DDX24, DNAH8, DNAJA4,
DNAJC17, DNAJC2, DNAL1, DPM2, DSG3, DTX1, ELOC, EMSY, ENKD1, EPC1, ERF, ETV1, FAM182B, FAM184A, FAM86B1, FBXW8, FCGBP, FER1L4, FLT4, FMNL3, FOXK2, FOXP3, FRMD4A, FUNDC2, GOLGA2,
GOLGB1, GPANK1, GRIK1, GRINA, GSTT1, HACD1, HDAC9, HECW2, HES4, HMGXB3, HSCB, HSD17B7, HSP90AA1, HSP90AA2P, HSP90AB1, HSP90AB2P, HSP90AB3P, HSPA1A, HSPA1B, HSPA6, HSPB1, ICA1, IFT27, IFT70A, IGFLR1,
IGHV1-3, IGKC, IKZF2, IL2, IMMP1L, ING5, INO80C, INO80E, INPP5F, JAK3, JHY, KAT6B, KCNK5, KDM2A, KDM5B, KIAA0232, KIN, KIRREL3, KLF6, LINC00674, LOC102724594, LONRF2, LUZP1, MAP1LC3B2, MAP7,
MBTPS1, MED19, MFSD2A, MLEC, MLLT1, MOK, MPZL1, MRPL18, MSANTD2, MSH5, MTRNR2L11, MUM1, NAB2, NDFIP2, NEU1, NEURL4, NFAT5, NUP214, ODF2, OTUD3, OTUD7B, OVOS2P, P4HA1, PCNX2, PDE4DIP,
PDE8A, PDE9A, PHF13, PHF6, PHIP, PKNOX1, PLXDC1, PNPLA1, PON3, POU2F2, PRELID2, PRRC2B, PTK2, RAB27B, RAB36, RAB3IP, RBM19, RBM28, RBM6, RBMS3, RCOR3, RGS3, RHOB, RHOC, RIBC2,
RNF5, RP11-402K9.1, RP13-726E6.2, RPS18P9, RRBP1, RSPH14, RYK, SAT2, SCNM1, SDHAF1, SEPTIN11, SETD4, SFMBT2, SH3RF3, SHF, SLC36A1, SLC41A1, SLC41A2, SLC44A4, SLC60A2, SLX4, SMARCC2, SMC5, SNURF, SPECC1,
SPINK2, SPOP, SPRY1, SPTLC2, SRRM1, STAP1, SUZ12P1, SYNRG, TBC1D8, TCF4, TGFBI, TGOLN2, TIMM44, TLR5, TMEM67, TNFRSF9, TNIP3, TOP1, TP53BP1, TRA2A, TRA2B, TSC22D1, TSPYL2, TTC3P1, TTF1,
TTN, TTYH3, TUBD1, U2AF2, UBR5, UPF2, UTP6, YTHDC2, ZBED6, ZC3H8, ZFAND2A, ZKSCAN2, ZNF135, ZNF20, ZNF322, ZNF382, ZNF433, ZNF473, ZNF486, ZNF568, ZNF583, ZNF667, ZNF747, ZNG1C, ZSCAN18

Down-regulated or lower (250):
ABC13-47488600E17.1 ABCC10 ABHD14B ABO ACAA2 ACVR1 ADA ADD3 AGTPBP1 AKTIP ANXA2 ANXA5 AP3M2 APOL3 AQP3 ARHGAP45 ARHGEF11 ARRDC2 ATF7IP2 BAK1 BEST1 BIN1 BIN2 BIRC2 BIVM
BLMH BLVRA BORCS5 BRD1 C18orf32 C4orf33 CAPN2 CCR6 CCR9 CD46 CD5 CD52 CD55 CDC25B CDC42SE2 CDKN1A CELF2 CENPK CERKL CLIC3 CMPK2 CMTM6 CORO7 CPEB2 CRYBG1
CSGALNACT2 CTSS CXCR4 CYFIP2 CYLD CYP24A1 DDHD2 DENND10 DSTN DTX3L DYNLT1 EDEM3 EIF2AK2 EIF2D EIF3A EIF3F ELOVL5 EMB EPHA4 ERO1A ERP29 ETHE1 FAM8A1 FBXL8 FLNA
FLT3LG FOSL2 FTH1 GBP4 GCH1 GLIPR2 GPR132 GPR146 GPR15 GPR65 GSTK1 GTF3A HACD4 HAPLN3 HAUS3 HERC6 HERPUD2 HIVEP3 HKDC1 ICE2 IFT38 IL10RA IL15 IL21R IL27RA
IMPACT IQSEC1 IRF9 ISCA1 ISCA1P1 ISG15 ITGA4 ITGB1 ITGB7 ITM2B JUNB KBTBD2 KDM7A KLF13 KLF3 KLHL5 KLRB1 LEPROTL1 LHPP LIME1 LITAF LY6E LYPD3 LYPLA1 LZTS2
MCL1 MEI1 MFNG MFSD11 MGAT4A MINK1 MYBL1 MYO1F MYO1G NAP1L5 NCF2 NME2 NPDC1 NSMCE1 NTHL1 OAS3 OGFRL1 OSM P2RY8 PALM2AKAP2 PANX1 PARP12 PARP9 PCGF5 PCMTD2
PDP1 PECR PIK3R1 PIK3R5 PLAUR PLCD1 PLEKHB2 POLR2M PRC1 PREX1 PRKCB PRKCQ PRMT2 PTGER2 PTPN18 PTPN4 PXN QARS RAB29 RAP1B RAP1GAP2 RAP2C RASA3 RASGRP1 RASGRP2
RASSF3 RASSF5 RBBP9 RBL2 RBM38 RCN1 RHBDL1 RIPOR2 RNF125 RNF138 RNF166 RNPEPL1 RORA RP11-23J18.1 RP11-504P24.3 RP4-583P15.14 RRM1 RSU1 RTN4 RTP4 RUVBL1 S100A10 S100A4 S100A9 S100P
S1PR1 S1PR4 SAMHD1 SC5D SELPLG SGTB SH3BP5 SLC10A3 SLC25A24 SLC25A6 SLC2A3 SLCO3A1 SMCHD1 SNAI3 SNRK SOCS3 SPTBN1 SRPK2 ST6GALNAC1 STARD4 STK38 SYTL1 TAMALIN TENT5C TFDP1
THEMIS2 TJP3 TKTL1 TLE5 TMBIM1 TMEM123 TMEM156 TMEM184B TMEM204 TMEM256-PLSCR3 TMEM256P2 TPM4 TPP2 TRADD TRIB2 TRIM25 TSPO TTYH2 UBE2F UBE2L6 USP46 VSIG1 WNT7A ZFP36 ZFP36L2
